Organism: Homo sapiens
Source: Enrichr library LINCS L1000 Chem Pert
Set type: genes differentially expressed after treatment with a drug or compound
Resource: https://clue.io/

Up-regulated or higher (59):
- AASS (aminoadipate-semialdehyde synthase)
- ABCA1 (ATP binding cassette subfamily A member 1)
- ADRA1A (adrenoceptor alpha 1A)
- ALDOB (aldolase, fructose-bisphosphate B)
- AMZ2 (archaelysin family metallopeptidase 2)
- APOE (apolipoprotein E)
- AQP1 (aquaporin 1 (Colton blood group))
- ARFRP1 (ARF related protein 1)
- ARHGAP15 (Rho GTPase activating protein 15)
- ATP5F1E (ATP synthase F1 subunit epsilon)
- ATP6V0C (ATPase H+ transporting V0 subunit c)
- B3GALT1 (beta-1,3-galactosyltransferase 1)
- BABAM2 (BRISC and BRCA1 A complex member 2)
- BAG4 (BAG cochaperone 4)
- BNC2 (basonuclin zinc finger protein 2)
- CAPRIN1 (cell cycle associated protein 1)
- CAPZA2 (capping actin protein of muscle Z-line subunit alpha 2)
- CD4 (CD4 molecule)
- CEP85 (centrosomal protein 85)
- CEP97 (centrosomal protein 97)
- CIB2 (calcium and integrin binding family member 2)
- CIRBP (cold inducible RNA binding protein)
- CLDN7 (claudin 7)
- CPNE6 (copine 6)
- CYP39A1 (cytochrome P450 family 39 subfamily A member 1)
- DCUN1D4 (defective in cullin neddylation 1 domain containing 4)
- DEXI (Dexi homolog)
- DICER1 (dicer 1, ribonuclease III)
- ERAP1 (endoplasmic reticulum aminopeptidase 1)
- ERGIC3 (ERGIC and golgi 3)
- ERLIN1 (ER lipid raft associated 1)
- GYG2 (glycogenin 2)
- HEBP1 (heme binding protein 1)
- HEMK1 (HemK methyltransferase 1, mitochondrial release factors N(5)-glutamine)
- HLA-DRA (major histocompatibility complex, class II, DR alpha)
- HLTF (helicase like transcription factor)
- HOMER2 (homer scaffold protein 2)
- HSP90B1 (heat shock protein 90 beta family member 1)
- HSPH1 (heat shock protein family H (Hsp110) member 1)
- IFNA2 (interferon alpha 2)
- IGHM (immunoglobulin heavy constant mu)
- KANSL1L (KAT8 regulatory NSL complex subunit 1 like)
- KLHL21 (kelch like family member 21)
- LOXL1 (lysyl oxidase like 1)
- LYRM1 (LYR motif containing 1)
- MELK (maternal embryonic leucine zipper kinase)
- MVB12B (multivesicular body subunit 12B)
- PHGDH (phosphoglycerate dehydrogenase)
- PLP1 (proteolipid protein 1)
- PLS3 (plastin 3)
- POLD4 (DNA polymerase delta 4, accessory subunit)
- PTK2B (protein tyrosine kinase 2 beta)
- SH3BP5 (SH3 domain binding protein 5)
- SMC1A (structural maintenance of chromosomes 1A)
- SYNGR3 (synaptogyrin 3)
- TEAD4 (TEA domain transcription factor 4)
- TMEM258 (transmembrane protein 258)
- UTP14A (UTP14A small subunit processome component)
- ZNF586 (zinc finger protein 586)

Down-regulated or lower (78):
ADAM17, ADCY9, ADRB3, ALDH9A1, ALDOA, AP1S1, APMAP, APRT, AREG, ARHGEF18, ASAP2, ATP2B3, ATP6V0A1, BEX4, BRD3OS, BTF3P11, CALHM2, CALU, CBFA2T2, CCDC33, CCL18, CD163, CD3E, CDC14B, CDH6,
CGA, CLEC1B, COL4A3, COPS7B, COPS8, COPZ1, DCP1A, DDR2, DECR2, DEFB1, DPYSL4, DTX2, ENPP1, EYA2, FXYD7, GAPDH, GATA1, GMDS, HLA-DRA, HMOX1, HS6ST1, HSPG2, HUNK, HUS1, ID4,
INPP5D, IQSEC3, ITCH, KAT8, KCNJ9, KDR, KIF17, KIR3DL1, KLHL20, KLHL26, KRT31, LBP, MEAK7, MYCBP2, NTS, OR10J1, OTUB1, RAB11B, RABEPK, RADX, SHTN1, SNHG32, TDRD3, TLK1, TM4SF1,
TMEM230, ZKSCAN5, ZNF646

Gene set: CPC009 HCC515 6H-BRD-K42489623-10.0
